Organism: Homo sapiens
Source: KnockTF
Method: differential expression after knockdown or knockout of a transcription factor or cofactor; direction is not given

Most changed genes, in the source's order (500):
CIDEB, ITGA11, ADAP2, ABCA9, CDH1, ITGA6, ADCY2, VCAN, RARRES1, ENAM, NPNT, XAF1, SORCS2, DRD2, SLC4A8, DGKI, LRFN5, SLA, RAG2, LCNL1, TRIM9, NKD1, SIDT1, SLIT3, IL5RA,
ALDH7A1, KCNS1, HSD17B2, PAPPA2, EPHA2, CRIP1, SNORA40, CYP26B1, IGSF9B, ARHGEF33, XDH, KLKB1, SYCE1, TRIM15, SEMA3E, MAP2, SMO, ERG, ATL1, CD200R1, TECTA, HSH2D, GRAMD2A, LRFN3, GRIN1,
HAP1, USHBP1, DPYS, PLA2G2C, ARSI, COL4A6, CHST5, PIGR, RNF125, MBP, PCDHGA9, FRY, COL4A3, C1orf21, SERPINA1, REPS2, RNF144B, ABCA10, POU2F2, CALD1, DPYD, OTOA, CNGA3, MCF2L, TFAP2B,
FOXL1, TG, TM6SF2, LIPE, MTUS1, FGF8, LDB2, FMN1, LY75, ADAMTS16, IRGM, FER1L4, SERF1A, TFF1, AVPR2, MAP1LC3A, HIPK4, MSMB, SLC38A3, ZIC4, GNLY, PRSS22, C1QTNF9B, ATP2C2, UPK3B,
GSTM5, LDB3, CHGB, KCNN3, GRHL3, ZNF556, LAMA3, LILRB5, CYTL1, C16orf89, CPLX2, MMP10, DLGAP3, DNAH6, ATP13A5, F2, DGCR5, NKAIN1, P2RX2, SLC26A9, SLC22A1, SEPTIN3, SLC13A5, MYOZ3, TRIM31,
YBX2, RPL13AP20, CD160, HAVCR2, ADAMTS17, TDRD6, TREH, DPEP1, GLRA3, ADARB2, LIX1, TMPRSS3, GALNT3, DNAI4, A2M, MDH1B, DOCK10, DNAI2, ADAMTSL1, TDRD9, ZFR2, TMEM63C, CDO1, NRP1, GHR,
TLR9, SNORA71A, DNASE1L3, PPP4R4, GDF9, MARVELD3, TTBK1, ARHGEF15, SAG, GRIP2, GIMAP8, DNAH2, KLHL33, MYH6, ZNF568, GRM4, F3, ALCAM, MYBPC2, PLSCR2, ANO1, PDZD9, GPAT2, PNLDC1, DUSP2,
PPP2R2C, ADAMTS12, RGPD8, TGM4, C7orf33, TEX12, RASGRF2, SPTBN5, CIDEC, CHN2, ACSM2B, TIE1, TNC, ANGPT2, KCNH8, PPP1R1B, DRGX, DNM3, RASGRF1, LARGE1, CFAP73, RETREG1, WNT16, CIMIP2A, TKTL2,
SH3BP4, KLK15, ZNF415, DNAH7, UNC5C, ALKAL2, PKD1L3, COL23A1, ST8SIA5, SIGLEC15, SLC4A9, ASB5, SOX13, STEAP2, TBX3, NBL1, DQX1, GNA15, NOXO1, CCDC42, C17orf107, TEX13A, PRICKLE1, SYN2, KIF19,
ANGPTL3, CD3E, WDR38, SSX4B, GATA6, PRSS50, KCNC1, GPR156, PLA2G4E, CFAP299, LOC284344, MUC12, SAMD14, TNF, LEFTY2, SNORA7B, RPH3A, NPAS2, ARK2C, LOC63930, TRIM6-TRIM34, ANKAR, PRAM1, HSBP1L1, SLC49A3,
TMEM132A, CASP4, SH2D4B, ZC3H11D, RIC3, TLX1, LFNG, ZNF382, HTRA1, PRTG, TRIM72, FOXD4L5, FGF23, H3-5, SLC5A12, AQP6, NRN1L, IL2RA, BIK, SLC7A4, ATAD3C, ATP8B1, NIBAN3, LILRB3, CXADR,
MAMLD1, ATP2B3, LOXL1, FGD5, CALB2, IHO1, CHRM2, TMPRSS6, NKAIN2, ANKRD35, CLEC10A, NPTX1, CATSPER4, DISP1, FGF1, EPHA4, SORL1, SPARCL1, ARHGEF5, CDH8, NTN3, COL17A1, KCNA7, HTR4, CATSPERE,
CHST6, MUC6, SGCB, HAS1, HCST, CIITA, TCF24, C2orf81, FAM149A, MOBP, CHRNA2, RASL10A, CHRNG, ARHGEF17, RFPL1, CDHR3, ASPDH, ALOXE3, FMOD, NR5A1, PROX1, SCN8A, C3orf49, TRIM55, PRR5L,
LAMC3, RHBDL2, SLC30A2, RASSF6, NLRP10, NR1I2, CYP17A1, CEND1, CALCR, FAM43B, PCDHGA10, PIK3R5, LRRC2, CASC2, GNG3, CLCN4, PGM5, LOC100131496, CYP4F3, PXT1, TMOD4, MT1H, ALDH8A1, ZNF648, ERC2,
AS3MT, RASGEF1C, MYO3A, HOXA3, CCNJL, DTX1, NLRC5, TM4SF1, SNTB1, SYNPO2, RYR3, THBS2, SULF2, SCUBE2, ANKRD44, XAGE5, UTS2R, TTYH1, H2AC4, TRIML2, SCGN, OSM, TDO2, TEKTIP1, CGB7,
MTUS2, ZNF578, HCRT, RAPH1, HPR, CLDN14, SLAMF7, GATA3, LOC442497, PLPP1, HOXD8, CD5, ZP1, ZNF385D, SGK2, DNAJB13, SCAMP5, PIPSL, SAMD11, SACK1E, CST7, OR2T8, ELL3, ZNF503, TBX10,
SCN4B, PITX3, DUOX2, LOC442028, SPDYA, SYS1-DBNDD2, TAC4, SPAG17, TPSD1, EFNB3, PROX2, CXCL5, CAGE1, KRT73, PCDHGB4, EXTL1, ITIH4, DYNC2H1, ARG1, FAM153A, KCNMB4, FAM170B, MNX1, BOLL, MYADML2,
C11orf52, SLAIN1, SH2D7, ABHD12B, TIMP4, UGT2B7, SH3RF2, STYK1, FCER2, MLLT3, ARC, CTNNA2, SNORA71B, TMEM163, CA3, TRAF3IP3, MAGEA10, DBIL5P, DNAI7, AK5, KLHDC8A, LOC645434, KCNJ15, SPATA22, SMC1B,
HOXA1, CHRNE, CLCA2, GPC5, RGS7, PCLO, IL27, PCDHGA11, LOC93432, MCOLN3, KCNK2, PKD1L1, CX3CR1, SUSD5, ADIPOQ, TOX, CCN5, RASSF2, BTN1A1, SOX4, GRIA3, FRAS1, RAB3C, TIAM1, RIMKLA,
KCNJ12, KRTAP5-1, MGLL, TEKT2, CYP1A1, P4HA3, ITGA2, FBN2, ZNF354C, HEPHL1, AOX1, NPY6RP, ABCC2, MGAT4A, CACNA1H, DENND1C, PYROXD2, STRA6, PRDM1, GPX2, FPGT-TNNI3K, SNORA84, ASB9, LRGUK, KLK14

Perturbed factor: MAZ (DataSet_02_199)
